Gene set: Meloxicam_SW 1088
Species: Homo sapiens
Database: Harmonizome dataset Tahoe Therapeutics Tahoe 100M Perturbation Atlas
Description: Meloxicam perturbation in SW 1088 cell line (Tahoe Therapeutics)
Set type: drug perturbation
Association: gene-drug perturbation associations by differential expression of gene following drug perturbation
Measurement: gene expression by RNA-seq

Increased expression (100):
- COL6A3 (collagen type VI alpha 3 chain)
- KDM6A (lysine demethylase 6A)
- AKAP9 (A-kinase anchoring protein 9)
- SOD2 (superoxide dismutase 2)
- DIAPH3 (diaphanous related formin 3)
- RNF145 (ring finger protein 145)
- COG5 (component of oligomeric golgi complex 5)
- NAMPT (nicotinamide phosphoribosyltransferase)
- ARRDC3 (arrestin domain containing 3)
- ZC3HAV1 (zinc finger CCCH-type containing, antiviral 1)
- SEC31A (SEC31 homolog A, COPII component)
- CSDE1 (cold shock domain containing E1)
- ELL2 (elongation factor for RNA polymerase II 2)
- TNIP1 (TNFAIP3 interacting protein 1)
- SPAG9 (sperm associated antigen 9)
- SETD5 (SET domain containing 5)
- SAMD4A (sterile alpha motif domain containing 4A)
- OGA (O-GlcNAcase)
- ITCH (itchy E3 ubiquitin protein ligase)
- ERO1A (endoplasmic reticulum oxidoreductase 1 alpha)
- TENT2 (terminal nucleotidyltransferase 2)
- TRA2A (transformer 2 alpha homolog)
- COG6 (component of oligomeric golgi complex 6)
- GOLGA4 (golgin A4)
- UTY (ubiquitously transcribed tetratricopeptide repeat containing, Y-linked)
- MMAB (metabolism of cobalamin associated B)
- SDC4 (syndecan 4)
- KIF16B (kinesin family member 16B)
- SCFD2 (sec1 family domain containing 2)
- JMJD1C (jumonji domain containing 1C)
- HNRNPC (heterogeneous nuclear ribonucleoprotein C)
- KIF1B (kinesin family member 1B)
- RBMS3 (RNA binding motif single stranded interacting protein 3)
- ANXA5 (annexin A5)
- EXT1 (exostosin glycosyltransferase 1)
- ZCCHC7 (zinc finger CCHC-type containing 7)
- AVL9 (AVL9 cell migration associated)
- AP3B1 (adaptor related protein complex 3 subunit beta 1)
- ATP13A3 (ATPase 13A3)
- SEC24A (SEC24 homolog A, COPII component)
- LSM14A (LSM14A mRNA processing body assembly factor)
- PCMT1 (protein-L-isoaspartate (D-aspartate) O-methyltransferase)
- KCNMA1 (potassium calcium-activated channel subfamily M alpha 1)
- SMYD3 (SET and MYND domain containing 3)
- KLF7 (KLF transcription factor 7)
- RBM39 (RNA binding motif protein 39)
- TTC3 (tetratricopeptide repeat domain 3)
- SRRM1 (serine and arginine repetitive matrix 1)
- ZBTB20 (zinc finger and BTB domain containing 20)
- POLR2A (RNA polymerase II subunit A)
- WDFY3 (WD repeat and FYVE domain containing 3)
- NCOR1 (nuclear receptor corepressor 1)
- FAF1 (Fas associated factor 1)
- ALCAM (activated leukocyte cell adhesion molecule)
- TMF1 (TATA element modulatory factor 1)
- ATP11B (ATPase phospholipid transporting 11B (putative))
- COL4A1 (collagen type IV alpha 1 chain)
- PTGES2 (prostaglandin E synthase 2)
- MIGA1 (mitoguardin 1)
- HIBCH (3-hydroxyisobutyryl-CoA hydrolase)
- PRKCA (protein kinase C alpha)
- ANO10 (anoctamin 10)
- NCKAP1 (NCK associated protein 1)
- SEC23A (SEC23 homolog A, COPII component)
- UBA6 (ubiquitin like modifier activating enzyme 6)
- MATR3 (matrin 3)
- HBS1L (HBS1 like translational GTPase)
- NUP54 (nucleoporin 54)
- LOC112694756 (uncharaterized LOC112694756)
- HIVEP2 (HIVEP zinc finger 2)
- PLEC (plectin)
- TBC1D23 (TBC1 domain family member 23)
- WDFY2 (WD repeat and FYVE domain containing 2)
- NUMB (NUMB endocytic adaptor protein)
- PGK1 (phosphoglycerate kinase 1)
- GNAI3 (G protein subunit alpha i3)
- PHC3 (polyhomeotic homolog 3)
- NAV1 (neuron navigator 1)
- TXNL1 (thioredoxin like 1)
- RFC3 (replication factor C subunit 3)
- HYCC1 (hyccin PI4KA lipid kinase complex subunit 1)
- RAPGEF6 (Rap guanine nucleotide exchange factor 6)
- PMM2 (phosphomannomutase 2)
- PHC2 (polyhomeotic homolog 2)
- TFG (trafficking from ER to golgi regulator)
- ARHGAP29 (Rho GTPase activating protein 29)
- AGFG1 (ArfGAP with FG repeats 1)
- PHKB (phosphorylase kinase regulatory subunit beta)
- ERBIN (erbb2 interacting protein)
- FBXW11 (F-box and WD repeat domain containing 11)
- POT1 (protection of telomeres 1)
- MED13L (mediator complex subunit 13L)
- UBE2D3 (ubiquitin conjugating enzyme E2 D3)
- HNRNPDL (heterogeneous nuclear ribonucleoprotein D like)
- NBAS (NBAS subunit of NRZ tethering complex)
- SKIC3 (SKI3 subunit of superkiller complex)
- AHDC1 (AT-hook DNA binding motif containing 1)
- BZW1 (basic leucine zipper and W2 domains 1)
- ITGA3 (integrin subunit alpha 3)
- FBXW7 (F-box and WD repeat domain containing 7)

Decreased expression (100):
- IGFBP3 (insulin like growth factor binding protein 3)
- GAPDH (glyceraldehyde-3-phosphate dehydrogenase)
- TMSB10 (thymosin beta 10)
- VIM (vimentin)
- TIMP3 (TIMP metallopeptidase inhibitor 3)
- TGFBI (transforming growth factor beta induced)
- STC1 (stanniocalcin 1)
- HLA-B (major histocompatibility complex, class I, B)
- PKM (pyruvate kinase M1/2)
- SERPINE2 (serpin family E member 2)
- PTMA (prothymosin alpha)
- FTL (ferritin light chain)
- MT2A (metallothionein 2A)
- NDRG1 (N-myc downstream regulated 1)
- LOX (lysyl oxidase)
- LRRFIP1 (LRR binding FLII interacting protein 1)
- CXCL8 (C-X-C motif chemokine ligand 8)
- B2M (beta-2-microglobulin)
- HSP90B1 (heat shock protein 90 beta family member 1)
- ITGA2 (integrin subunit alpha 2)
- PABPC1 (poly(A) binding protein cytoplasmic 1)
- COL6A2 (collagen type VI alpha 2 chain)
- CANX (calnexin)
- CALR (calreticulin)
- TPT1 (tumor protein, translationally-controlled 1)
- HSPA5 (heat shock protein family A (Hsp70) member 5)
- PRSS23 (serine protease 23)
- TMEM158 (transmembrane protein 158)
- AKAP12 (A-kinase anchoring protein 12)
- ZMYND8 (zinc finger MYND-type containing 8)
- IL6 (interleukin 6)
- RPS27A (ribosomal protein S27a)
- TNS3 (tensin 3)
- SPARC (secreted protein acidic and cysteine rich)
- POTEF (POTE ankyrin domain family member F)
- ASH1L (ASH1 like histone lysine methyltransferase)
- P4HB (prolyl 4-hydroxylase subunit beta)
- CD44 (CD44 molecule (IN blood group))
- CMIP (c-Maf inducing protein)
- FTH1 (ferritin heavy chain 1)
- CALM2 (calmodulin 2)
- RUNX1 (RUNX family transcription factor 1)
- RPLP1 (ribosomal protein lateral stalk subunit P1)
- EIF1 (eukaryotic translation initiation factor 1)
- JUN (Jun proto-oncogene, AP-1 transcription factor subunit)
- ADM (adrenomedullin)
- RPL37A (ribosomal protein L37a)
- MARCKS (myristoylated alanine rich protein kinase C substrate)
- MT1X (metallothionein 1X)
- PDE4D (phosphodiesterase 4D)
- FKBP10 (FKBP prolyl isomerase 10)
- WWTR1 (WW domain containing transcription regulator 1)
- MAP4 (microtubule associated protein 4)
- LGALS1 (galectin 1)
- P4HA2 (prolyl 4-hydroxylase subunit alpha 2)
- STC2 (stanniocalcin 2)
- ACTG1 (actin gamma 1)
- F3 (coagulation factor III, tissue factor)
- HIPK2 (homeodomain interacting protein kinase 2)
- ERRFI1 (ERBB receptor feedback inhibitor 1)
- LOXL2 (lysyl oxidase like 2)
- COL1A1 (collagen type I alpha 1 chain)
- ENO1 (enolase 1)
- FLNA (filamin A)
- MYL12A (myosin light chain 12A)
- MKLN1 (muskelin 1)
- MYADM (myeloid associated differentiation marker)
- COL7A1 (collagen type VII alpha 1 chain)
- ASPH (aspartate beta-hydroxylase)
- DPYSL2 (dihydropyrimidinase like 2)
- RPS19 (ribosomal protein S19)
- S100A9 (S100 calcium binding protein A9)
- TRIM56 (tripartite motif containing 56)
- HLA-C (major histocompatibility complex, class I, C)
- HDAC9 (histone deacetylase 9)
- RORA (RAR related orphan receptor A)
- EIF4A1 (eukaryotic translation initiation factor 4A1)
- KMT2C (lysine methyltransferase 2C)
- KLF6 (KLF transcription factor 6)
- ATP1B3 (ATPase Na+/K+ transporting subunit beta 3)
- CRYBG3 (crystallin beta-gamma domain containing 3)
- SEMA3A (semaphorin 3A)
- DTNA (dystrobrevin alpha)
- ENAH (ENAH actin regulator)
- COL1A2 (collagen type I alpha 2 chain)
- LMNA (lamin A/C)
- NUCKS1 (nuclear casein kinase and cyclin dependent kinase substrate 1)
- FUS (FUS DNA/RNA binding protein)
- PDLIM5 (PDZ and LIM domain 5)
- MYH9 (myosin heavy chain 9)
- FLOT1 (flotillin 1)
- PLOD2 (procollagen-lysine,2-oxoglutarate 5-dioxygenase 2)
- MAP1B (microtubule associated protein 1B)
- LGALS3 (galectin 3)
- MTDH (metadherin)
- ARL6IP1 (ARL6 interacting reticulophagy regulator 1)
- RAI14 (retinoic acid induced 14)
- BRD4 (bromodomain containing 4)
- NALF1 (NALCN channel auxiliary factor 1)
- SLC2A1 (solute carrier family 2 member 1)
